Organism: Homo sapiens
Source: Enrichr library LINCS L1000 Chem Pert
Set type: genes differentially expressed after treatment with a drug or compound
Resource: https://clue.io/

Up-regulated or higher (47):
- AAK1 (AP2 associated kinase 1)
- ACKR4 (atypical chemokine receptor 4)
- AKAP9 (A-kinase anchoring protein 9)
- ALDOB (aldolase, fructose-bisphosphate B)
- ARHGAP12 (Rho GTPase activating protein 12)
- ARHGAP35 (Rho GTPase activating protein 35)
- ASS1 (argininosuccinate synthase 1)
- ATP2A3 (ATPase sarcoplasmic/endoplasmic reticulum Ca2+ transporting 3)
- BHMT2 (betaine--homocysteine S-methyltransferase 2)
- CCL5 (C-C motif chemokine ligand 5)
- CENPC (centromere protein C)
- CEP97 (centrosomal protein 97)
- CHD5 (chromodomain helicase DNA binding protein 5)
- CIB2 (calcium and integrin binding family member 2)
- CLCNKB (chloride voltage-gated channel Kb)
- DBP (D-box binding PAR bZIP transcription factor)
- DICER1 (dicer 1, ribonuclease III)
- DNAJC4 (DnaJ heat shock protein family (Hsp40) member C4)
- DRD4 (dopamine receptor D4)
- FN1 (fibronectin 1)
- FSHB (follicle stimulating hormone subunit beta)
- GORASP2 (golgi reassembly stacking protein 2)
- HAX1 (HCLS1 associated protein X-1)
- HBB (hemoglobin subunit beta)
- HCG4B (HLA complex group 4B)
- HSP90B1 (heat shock protein 90 beta family member 1)
- HSPH1 (heat shock protein family H (Hsp110) member 1)
- INVS (inversin)
- IPO13 (importin 13)
- ISYNA1 (inositol-3-phosphate synthase 1)
- KRT4 (keratin 4)
- LOXL1 (lysyl oxidase like 1)
- MAPKBP1 (mitogen-activated protein kinase binding protein 1)
- MELK (maternal embryonic leucine zipper kinase)
- MYLK (myosin light chain kinase)
- PHC1 (polyhomeotic homolog 1)
- PLEKHH3 (pleckstrin homology, MyTH4 and FERM domain containing H3)
- PPP2R5B (protein phosphatase 2 regulatory subunit B'beta)
- PRB1 (proline rich protein BstNI subfamily 1)
- PRDX6 (peroxiredoxin 6)
- PTK2B (protein tyrosine kinase 2 beta)
- RNF34 (ring finger protein 34)
- SYNGR3 (synaptogyrin 3)
- TCF20 (transcription factor 20)
- TJP1 (tight junction protein 1)
- TNK2 (tyrosine kinase non receptor 2)
- ZNF629 (zinc finger protein 629)

Down-regulated or lower (16):
- ACAA2 (acetyl-CoA acyltransferase 2)
- ADRA1A (adrenoceptor alpha 1A)
- ARHGAP33 (Rho GTPase activating protein 33)
- ATXN10 (ataxin 10)
- CMPK1 (cytidine/uridine monophosphate kinase 1)
- COLGALT2 (collagen beta(1-O)galactosyltransferase 2)
- COPS8 (COP9 signalosome subunit 8)
- CPNE3 (copine 3)
- EIF5B (eukaryotic translation initiation factor 5B)
- GABBR2 (gamma-aminobutyric acid type B receptor subunit 2)
- GM2A (ganglioside GM2 activator)
- IL16 (interleukin 16)
- JPT2 (Jupiter microtubule associated homolog 2)
- ZNF783 (zinc finger protein 783)
- ZNF821 (zinc finger protein 821)
- ZNF83 (zinc finger protein 83)

Set: CPC006 VCAP 6H-BRD-K00317371-10.0
